Organism: Homo sapiens
Source: CM4AI KOLF21J CRISPRi Gene Perturbation Atlas, Harmonizome

Up-regulated genes (257):
ABCA9, ABCC12, ACP2, ADCK5, ADGB, ADGRG5, ADSS1, AGR3, ALOX15B, ANKFY1, ANKRD46, ANKRD62, ANXA8, ANXA9, APOA5, AQP3, ARHGEF25, ASB9, ASZ1, ATG2B, BCL2L15, BMP2, BTG4, C10orf67, C16orf96,
C2CD4B, CAPN14, CASC3, CASS4, CCNT2, CDK5R2, CFAP107, CFAP157, CFAP299, CFAP54, CLDN34, COLEC10, CPA5, CPO, CTH, CUL2, CX3CL1, CYP2W1, DBH, DDC, DLK1, DLX4, DOCK7, DPPA4, DYTN,
EIF2B1, ENTHD1, ENTPD6, EPX, ERAS, ERFL, EXOC3L1, EXTL1, FAM177B, FBXL8, FBXO15, FBXO40, FLT3, FMN2, FNDC8, FOXD1, FUT6, GAGE10, GALR1, GATA3, GCOM1, GGTA1, GIPC3, GJA5, GLB1L,
GLUD2, GMFG, GNAT2, GNG8, GOLGA6A, GOLGA6B, GPR151, GPR37L1, H2BC1, H3C11, HCK, HDDC3, HGD, HLF, HNRNPAB, HPGDS, HSPA1L, HSPB6, HTR3C, HTR3E, IDUA, IFIT1, IGSF23, IL10RA, IL23R,
IL4, IZUMO3, KCNE4, KCNH3, KCNJ8, KCNMB1, KCNN4, KCTD4, KHDC1, KIFC2, KL, KLB, KLF2, KLK15, KLK6, KRT16, KRTAP5-11, KRTAP8-1, LAMB3, LAMP5, LCT, LGALS12, LPAR5, LRRC52, LRRC72,
LRRIQ3, MAJIN, MAMDC4, MANBA, MARK2, MCM4, MDFIC2, MDGA2, MEIOSIN, MIA, MINDY4B, MIS18A, MITD1, MOGAT3, MPL, MS4A18, MS4A5, MSC, MSX2, MTRFR, MTTP, MYH15, MYH7B, MYO1H, MYOC,
NAA80, NCAPD2, NCR3LG1, NEU4, NLRP6, NOXO1, NPAS4, NPFFR1, NR2F2, NR5A1, NRDE2, NTRK2, OSR2, P2RX1, PASD1, PAX5, PCDHB7, PCDHGA1, PCDHGB5, PGLYRP2, PHOX2A, PIH1D2, PIWIL3, PLEK, PPDPFL,
PPP1R2C, PRR15L, PRRT4, PRSS41, PRTN3, PTGER1, PTGS1, PTPRC, PVRIG, PXDC1, RAB36, RAD51AP2, RAD9B, RAI1, RAX, RFTN2, RGPD4, RNF17, ROPN1, RRAGD, RTL5, SACM1L, SAMD5, SATB2, SERINC4,
SFN, SH3BGR, SHISA3, SHISA9, SLC25A2, SLC25A31, SLC26A7, SLC6A2, SLC6A3, SLC6A4, SLC6A5, SLITRK1, SMCO3, SOWAHB, SOX2, SPATA25, SPDYE6, SPRN, SPRR1B, SRRM1, STAB1, STEEP1, STX19, SULT6B1, TAFA3,
TBX10, TCF21, TEKT2, TERB1, TEX19, TGM1, TGM6, TM4SF19, TMC2, TMEM151A, TMEM86B, TMIGD1, TMPPE, TMPRSS15, TNFAIP2, TNS4, TOMM40, TPPP2, TSPAN32, UGT1A8, UNC93A, UTS2B, VWA3B, WDR11, WDR64,
WNT9B, XNDC1N, ZKSCAN2, ZMYM3, ZNF296, ZNF665, ZSCAN29

Silenced gene: NDRG3
